CHEK1 KD HUMAN GSE54267 SAMPLE 698
Homo sapiens, KEA3, kinase perturbations GEO library

Content: genes that change after a single kinase is perturbed (GEO study)

Genes (309):
AASDHPPT, ABCA13, ACAA2, ACADL, ADAMTS5, ADRB2, AFF3, AGPS, AKR1C3, ALDH1A1, ALOX5AP, ANAPC13, ANG, ANOS1, ARHGAP21, ARHGAP44, ARHGDIA, ARHGEF2, ARL1, ASAP3, ATP1B1, AURKB, BCL7B, BEX1, BIRC5,
BLVRB, BMP6, BPIFB4, C1orf54, C1orf74, C1QL1, C1QL4, C22orf39, C3orf70, C9orf40, CA2, CABP7, CALM1, CALM3, CAMK2N1, CBX5, CBX6, CCM2L, CCN3, CCNA2, CCNG2, CDCA3, CDH11, CDH12, CELSR2,
CEP72, CERS6, CFD, CGNL1, CHD5, CHEK1, CHN1, CLDND2, CLIC3, CLIC4, CNTNAP2, COBLL1, CORO1A, CPE, CRABP2, CRIP2, CTDSP2, CUTC, CXADR, CXCL14, CXXC5, CYP24A1, DBNDD1, DCPH1, DESI2,
DHDH, DIPK1A, DNAJC1, DNM3, DOK1, DPYSL2, EBF1, EFEMP2, EFHD1, ELL2, EPB41L3, EPDR1, ESPL1, EVA1A, FAM171A1, FBLN1, FGFRL1, FHL1, FIBCD1, FIMP1, FLOT1, FOXO1, FOXS1, FZD4, GABARAPL1,
GADD45B, GCGR, GMFB, GNA13, GNE, GNG11, GPC2, GPKOW, GPSM2, GPX3, GSTT1, GTF2E1, GTF2IP1, HAPLN1, HDDC3, HEG1, HERC5, HLA-DMB, HOXA10, HOXA11, HOXA13, HOXA5, HOXB5, HOXD10, HS3ST3A1,
HTR2A, ID1, IFI44, IFI44L, IFNGR2, IGF2R, IGSF3, INHBE, INTS7, IRF2BPL, ISG20, ITM2C, JAZF1, JDP2, JPT1, KAZALD1, KBTBD11, KCNK1, KIF15, KIF20A, KLHL2, KPNA3, KRT80, KRT81, LAMB2,
LEMD3, LGR4, LIMCH1, LIN7C, LLGL1, LMO4, LOC730101, LPL, LRIG1, MACROH2A2, MAP2K6, MAPK6, MATN2, MB21D2, MCU, MDK, ME1, MELK, METTL15, MIR1915HG, MKX, MLLT11, MMD, MXD3, MYB,
MYO10, NCAPG, NCS1, NDC80, NES, NFIB, NFKBIZ, NFYC, NIPSNAP3A, NOTCH3, NPTN, NREP, NTF3, NTM, NUAK1, NUPR1, NXN, NYNRIN, OBI1, OIP5, OIP5-AS1, OR11H6, OSBPL10, PABPC4L, PAFAH1B1,
PALM3, PALS1, PAPPA, PCDH18, PDGFRL, PDZD4, PGF, PGRMC1, PHGDH, PLK4, PMP22, PPP2R3C, PPP3CB, PPP3R1, PRDX3, PRIM1, PRR16, PRRT2, PRRT3, PRTFDC1, PTGFRN, PTPN12, PURB, RAB26, RAB8B,
RASD2, RASIP1, RDX, RECQL, RGMA, RHBDL3, RHOBTB3, RHOU, RIMS2, RNF113A, RNF150, RUSC2, S1PR5, SACK1D, SACM1L, SAMD11, SAMD14, SAPCD2, SBK1, SBSPON, SCNN1A, SDC2, SEMA3F, SEPTIN3, SFRP1,
SH3GLB1, SIX4, SLC16A3, SLC1A3, SLC25A10, SLC29A4, SLC2A12, SLC35A5, SLC7A10, SLC8A2, SLN, SMAD6, SOX18, SOX4, SRP9, SSR1, STC1, STK26, STX10, SUGCT, SWAP70, SYS1, TAX1BP1, TBC1D19, TCEAL2,
TEAD2, TGFBI, TGOLN2, TINF2, TLCD4, TLL1, TMEFF1, TMEM131L, TMEM255A, TMEM37, TMT1A, TOX2, TP53INP2, TRAM1, TRAM2, TRIM2, TRIM37, TSPO, TUBB2A, TUBB2B, TUBB4A, TXNRD1, TYMSOS, UBB, UBE2T,
VGLL4, VLDLR-AS1, VMP1, VPS37D, VTA1, WSB2, YES1, ZCCHC24, ZFHX4
